Organism: Mus musculus
Source: Enrichr library SysMyo Muscle Gene Sets
Set type: genes differentially expressed in disease samples or models against controls
Resource: http://sys-myo.rhcloud.com/

Up-regulated or higher (28):
1110028F18Rik, Ankrd2, B230354K17Rik, Cct6a, Cdk11b, Dag1, Dnaaf5, Dst, Farp1, Fbxw19, Il17a, Ints1, Jkamp, Kcnma1, Lmo4, Mak16, Map7d1, Myl10, Ncoa7, OLFR64, Pptc7, Praf2, Sae1, Tmem234, Tnip1,
Tyw1, Vapb, Vwf

Gene set: MGS1493 Murine soleus mir 206 133b KO v WT E-MTAB-2439
Study: E-MTAB-2439
